# Absolute Gut Varies Predicts GSE104871 4

Organism: Mus musculus
Source: Enrichr library RNAseq Automatic GEO Signatures Mouse
Set type: genes differentially expressed between conditions of a GEO RNA-seq study

Up-regulated or higher (250):
2010106E10Rik, 2810459M11Rik, AA986860, Abcg2, Ace2, Acvr1c, Acvr2a, Adap1, Add3, Adprm, Agmo, Akr1c14, Aldob, Ankrd40cl, Anpep, Anxa7, Apoa4, Apob, Apoc3, Arhgap27, Atg16l2, Atp6v0a2, B4galnt3, BC031181, Bend7,
Best2, Bmp1, Bmp2, Bmper, Calcb, Calml4, Cast, Ccdc116, Ccdc25, Cd82, Cdk11b, Cebpg, Cfb, Chmp6, Ciart, Cideb, Cimap1b, Cipc, Cndp2, Cnst, Cobl, Coprs, Cracd, Crlf3, Crybg2,
Csnk1g3, Ctla2a, Ctss, Cyp2d12, Cyp2d34, Cyp2d41-ps, Cyp2d9, Cyp3a13, Cyp4f14, Cyp4v3, Cytip, Dbp, Degs2, Dgat1, Dgkq, Dio2, Dll1, Dnaja1, Dolpp1, Dpp4, Dynlt1-ps1, Eci3, Efnb1, Eif4ebp3, Enpep,
Ensa, Epb41l3, Epha1, Ereg, Erlin1, Fahd1, Fam107a, Fam98c, Fastkd3, Fbxo25, Fhip1b, Fibp, Fkbp5, Flacc1, Fmo4, Fst, G6pc1, Gal3st2b, Gan, Gata5, Gcg, Rgs16, Gm18599, GM28048, Gmcl1,
Gmfb, Gmip, Gpr17, Gramd1b, H2-T25, H2-T7, Hacl2, Heph, Hr, Ifngr1, Ifngr2, Il17rc, Inpp5j, Irak2, Itpripl2, Iyd, Jak2, Kctd2, Mpp1, Kif21b, Klc4, Krt12, Lhx3, Lmo4, Lpin3,
Lrat, Lysmd3, Mal, Map3k6, Mb21d2, Mep1a, Mep1b, Mfsd8, Mov10, Mroh6, Mrps31, Msl1, Msra, Mtrnr2l7, Myd88, Myo1a, Nadsyn1, Nckap5, Neu4, Neurl3, Ngef, Nherf4, Nlrp9b, Nr1h3, Nt5c,
Ociad2, Osbpl11, Osbpl3, Papolg, Pde5a, Pdlim2, Per1, Per3, Pex11a, Pgpep1, Phgr1, Phldb1, Pitx2, Plcb3, Plcd1, Pld5, Plekhg6, Plekhh1, Plscr1, Pnpla6, Ppfia3, Ppp2r3a, Prr15, Prss32, Ptk6,
Rab33a, Rab4a, Ranbp10, Rap2c, Rbm24, Rbsn, Relb, Rexo4, Rhou, Cck, Ros1, S100a10, Saa1, Saa2, Scnn1g, Sec23a, Serpinb1a, Sesn2, Sgk1, Sgk2, Sh2b1, Shpk, Sigirr, Siral2, Slc12a6,
Slc13a2, Slc16a5, Slc17a5, Slc20a1, Slc22a21, Slc22a4, Slc2a9, Slc30a1, Slc39a14, Slc3a1, Slc49a3, Slc6a19, Slc6a20a, Smim15, Smim22, Smim3, Snapc5, Snx15, Spata2, Spint1, St3gal5, Stap2, Stk10, Sult1b1, Tchh,
Tdrd7, Tef, Tgm5, Thap12, Them4, Thnsl2, Tiam2, Tle3, Tmem202, Tmem243, Tob2, Tpk1, Treh, Trim15, Trim65, Trpm6, Ttc36, Ttll9, Tymp, Ube2q1, Usp25, Vsig10l, Zfp322a, Zfyve1, Zfyve21

Down-regulated or lower (250):
Abcb9 Acly Acss2 Adam15 Adgrg1 Adgrl2 Agbl2 Aldh18a1 Alg6 Por Asns Atp2a3 Atp2c2 Avil Azgp1 B3gnt9 Bace2 BC026585 Bex3 C1qtnf6 Calr Carhsp1 Casd1 Ccl9 Cd177
Cdk5rap2 Ceacam1 Ceacam10 Celsr1 Cep41 Ces2a Cftr Cgref1 Copz1 Cox6b2 Cpne2 Crlf1 Ctsh Ctsl Ctsz Cux1 Cyp2c55 D630039A03Rik Ddost Dhrs7 Dmbt1 Dmp1 Dnajc12 Duoxa2 Dynlt1f
Edem2 Eif2ak3 Elmo1 Elovl5 Enpp5 Enpp6 Epas1 Ephb2 Ephb3 Ergic1 Eri1 Etv5 Fam13a Fam167b Fam174b Fam3b Fam3d Fkbp11 Fndc3b Galnt10 Galnt7 Gch1 Gde1 Gga2 Gm43191
Gmds Gmppa Gorasp2 Gpr20 Gstm1 Gstm5 H13 H1f0 H6pd Hapln4 Hdlbp Herpud1 Hid1 Hk2 Hmga1 Hpcal1 Hpd Dap Idh2 Igkj5 Igkv14-111 Impdh1 Insig1 Jun Kars1
Kcnh3 Kcnk6 Kdelr2 Kdelr3 Kpna2-ps Krt87 Krtcap2 Lmf1 Lpcat2 Lpin1 Lrp5 Lrrc66 Lrrc8d Lsr Lss Ly6g6f Macc1 Mapk13 Mcub Mien1 Mknk2 Mmp28 Mpzl1 Mup-ps23 Mydgf
Naga Naglu Ncapd2 Nkpd1 Npdc1 Nt5dc2 Osbpl9 P2rx4 P4hb Pabpc4 Palmd Pck2 Pcyox1l Pde2a Pdia3 Pdia5 Pdia6 Pgghg Pglyrp1 Phf11b Pik3r5 Pkdrej Pla2g10 Pla2g2a Plaat3
Plk2 Plvap Rbp4 Pomgnt2 Pomt2 Ppib Ppif Ppm1h Ppy Prcp Prkcsh Prnp Prps2 Prrc1 Ptp4a3 Ptprf Pyy Qsox1 R3hdm4 Rab25 Rab3d Reep5 Rgl3 Rgs13 Rhbdl3
Rnf39 Rpn1 Rpn2 Rsad2 S100a13 Saraf Scarb1 Scmh1 Scnn1b Sec22b Sec24d Sec61a1 Selenof Selenom Serinc2 Sgms1 Sh2d7 Shf Sil1 Slc12a8 Slc1a4 Slc29a3 Slc2a10 Slc2a8 Slc31a1
Slc35a2 Slc35b2 Slc38a10 Slc39a11 Slc46a1 Slc66a2 Smim14 Smim33 Snd1 Spns2 Sprr2a3 Sptssb Ssr3 Ssr4 St6gal1 Stk38l Stk39 Strip2 Stt3a Syngr2 Tle4 Tle6 Tm9sf4 Tmed2 Tmed3
Tmed9 Tmem135 Tmem37 Tmem63a Tmsb10 Tor3a Tram1 Trim72 Trpm5 Tspan13 Tspan6 Ttc39b Txndc11 Txndc5 Uggt1 Upb1 Vip Vkorc1 Wfdc18 Wls Wtip Ybx3 Yipf3 Zbp1 Zfand5

Study: GSE104871
